Organism: Mus musculus
Source: Enrichr library HDSigDB Mouse 2021
Set type: gene signatures collected for Huntington's disease research
Resource: https://www.hdinhd.org/

Genes (76):
Lhx9 Lhx2 Pbx3 Prl Dkk2 Lcorl Fzd7 Baiap3 Cfap47 Nps Foxp2 Rbm24 Ccno Il13ra2 Trhr Diaph2 Eno3 Fat4 Rarb Adcyap1 Rtp1 Rd3 Scml4 Tmem163 Pcsk1
Galr1 Unc5d Rsph9 Cort Cryge Cd36 Rprm Pnck Nol4 Radx Nr4a2 Tgif1 Tc2n Cbln1 Epcam Ptger3 Crym Coch C5ar1 Camk2d Rxfp2 Sgcg Fgl1 Drd1 Htr2c
Oprm1 Prlr Areg Kcna5 C1ql3 Rprml Nell2 Pdyn Npffr2 Calcr Pou4f1 Egr2 Bdnf Wfdc2 Aire Ngb Syt6 Cdcp1 Msx2 Ttc29 Nrgn Atg9b Shisal2a Tex9 Ptger4
Sostdc1

Gene list: Markers Of Lateral Parabrachial Nucleus In Pontine Tegmentum PMID22996553
Study: PMID:22996553
